Organism: Mus musculus
Source: Enrichr library RNAseq Automatic GEO Signatures Mouse
Set type: genes differentially expressed between conditions of a GEO RNA-seq study

Up-regulated or higher (250):
Birc2 Glrx Gpnmb Stat1 Serpina3n Tnfsf11 Ptgs2 Amph Plxnd1 Iigp1 Gm16464 Chrdl2 Prelp Iigp1c Strip2 H60b Eif1ad8 Ptges Htr2a C130074G19Rik Tcstv5a Rtp4 Ifit3 Elmod1 Il6st
Kcnk10 Wnt6 Mctp1 Gm6166 C77370 Extl1 Col6a1 Pdgfra Ifi205 Ptx3 Loxl4 Trim71 Phf11d Prrx1 Dclk1 Coro2b Csprs Tap1 Ncoa4-ps Samhd1 Gm12897 Foxf1 Sirpa Grk3 Fas
Il13ra2 Nid2 Ifit1 Fam20c Pcdhgb5 Thbd Tox Nxph1 Xylt1 Emx2 Olfm4 Gcnt1 Nckap5 Serpina3g Gbp5 Dnah8 Sdk1 Clca3a2 Col6a2 Ptchd4 Gm12663 Dock10 Avpr1a Ly6i Elapor1
Gm3375 Sorcs1 Tnn Col5a3 Bahcc1 Gria3 C1s1 Gm12874 Stc1 Gm7592 Lysmd2 P4ha3 Ifi203 S1pr1 Irak3 Zdhhc14 Fth1 Pde2a Cadm3 Scart1 Rtn4rl2 Cxcl14 Draxin Ikzf1 Mall
Cfb Cd82 Ugt1a7c Bank1 Klk1b26 Gm8826 Cibar1 Cep85 Bend5 Glis1 Pcdhga10 Ablim2 Gm20796 Gas7 Oas2 Apcdd1 Rgs4 Grik2 Epsti1 Meox1 Ifi27l2a Csmd1 Ccn3 Mmp13 Ifnar2
Birc3 Zfp503 Plpp3 Casp4 Klk14 Ch25h Gm7019 Cyp1b1 Gm5828 Clu Vash1 Trim30a Icam1 Slc24a3 Gbp3 Robo2 Rigi Gm5970 Gata3os Slc41a2 Gata3 Col6a4 Slc16a12 Ifi213 Pigz
Zfp991 Atp2b2 Ugt1a6b Rnase4 Gm13040 Mndal Dpysl3 Rnf144a 1700030C10Rik Ms4a4d Ifi204 Isg15 Ccnb1ip1 Pkdcc Fcgbp Fat4 Syt1 Abcg1 Gata3un Gnb4 Ntng2 Ifi206 Zeb1 Orm2 Saa2
Ifit1bl2 Crym Slc7a2 Ccdc184 Rragd Gm2619 Gm15433 Id1 Htr1f Myh15 Gm7609 Bmp3 Cck Eif1ad7 Dcn Syt9 C130073F10Rik Cecr2 Rtl8c Irf7 Clca3a1 Ifngr2 Pard3b Saa1 Gm15574
C4b Sgcd Lgals3bp Oas3 Usp17lb Rbfox1 Ccr7 Enpp2 Gvin4 Pla2g5 Sp110-ps1 Gm13241 Piwil4 Rspo1 Cxcl13 Arhgap20 Zdhhc15 Trim30d H2-M2 Pdgfrb Pknox2 Defb52 Gem Ltb Gpr146
Orm1 Ifit1bl1 Zbp1 BC025446 Igdcc4 Slco4a1 Nr5a2 Msc Chst11 Gm13238 Fgf23 H2-Q5 2810047C21Rik1 Tspan17 Gvin-ps2 Chst9 Slc2a6 Zscan4f Zbtb16 Gm7224 H2-Q7 Spib Ifi211 Scd1 Sec24d

Down-regulated or lower (250):
2810408A11Rik, 5730596B20Rik, Abcb8, Acad10, Adamts14, Adcy7, Adora2b, Aebp2, Agbl3, Alms1, Ano1, Arf5, Dok1, Artn, Bnc1, Aup1, Baiap2l1, BC064078, Bcl2l14, Bet1, Bmp5, Borcs5, Brsk1, Capg, Capn6,
Casd1, Casq2, Catsperd, Cav2, Cbx3, Cbx3-ps6, Ccdc91, Ccnd2, Cct7, Cd9, Cdh3, Cep164, Chd4, Chmp3, Chsy1, Cmas, Col18a1, Col7a1, Comp, Cops7a, Cotl1, Creb5, Ctsl, Cuedc1, Cul1,
Dbn1, Ddah2, Dera, Dnah2, Dnajc22, Dqx1, Elapor2, Emp1, Erc1, Etv5, Eva1a, Exoc6b, Eya2, Ezh2, Fam117b, Fbf1, Fermt1, Fgfr1, Fgfr1op2, Fhad1, Fkbp4, Flnb, Fndc5, Fosb, Frmd4b,
Fut8, Gadd45a, Gapdh, Gars1, Gja1, Gm10053, Gm10108, Gm10284, Gm10359, Gm12671, Gm12918, Gm15501, Gm21970, Gm28439, Gm44503, Gm45234, Gm4742, Gm4875, Gm5559, Gm5763, Gm6061, Gm7336, Gm7784, Gm8100, Gm8186,
Gm8494, Gm8719, Gm9027, Gmcl1, Gprc5a, Grcc10, Hectd2, Hgfac, Hoxa2, Hoxa3, Hoxa4, Hoxa5, Hspb1, Ift56, Ints13, Ipo8, Itga3, Jade2, Kcnn4, Kdm3a, Kdm5a, Klhl1, Krabd3, Kras, Krcc1,
Lgr6, Lrp6, Lrrc61, Lrriq1, Lsp1, Magi1, Map9, Mapk8, Mapk9, Mcam, Mettl27, Mkrn1, Mlf2, Morc4, Moxd1, Mpc1-ps, Mrpl51, Mthfd2, Myo1b, Nadsyn1, Naglu, Ncoa4, Ndufa9, Nfe2l3, Nin,
Nipsnap1, Ntf5, Odaph, Padi3, Pdgfd, Pdlim7, Pex26, Pgap1, Phb2, Phc1, Pitpnc1, Pitpnm3, Plch2, Plekha5, Pole4, Polr1a, Ppp1r9a, Pradc1, Prkg2, Prnd, Ptms, Rad50, Rap1gap, Rasa4, Retsat,
Rhno1, Rhob, Rnf103, Rnf128, Rnf157, Rpa3, Rpl30-ps9, Rps18-ps3, Rps6kl1, Rybp, Samtor, Sbk2, Scx, Sema3b, Sema4f, Sfn, Shf, Shq1, Sinhcaf, Skap2, Slc22a23, Slc25a26, Slc27a6, Slc35f1, Slc4a11,
Smarcad1, Smo, Smurf2, Snrpg, Sox15, Sox4, Spr, St6gal1, Stac, Stk26, Strap, Syne1, Syne2, Syngr1, Tax1bp1, Tcaf1, Tenm3, Tes, Tgfa, Tia1, Tigar, Timcc, Tmem139, Tmem209, Tmem254,
Tmem59l, Tmf1, Tnc, Tnik, Tpcn1, Tpi1, Tspan9, Ttc9, Unc13d, Upb1, Wbp1, Wbp11, Wnt10a, Xtbd1, Zbtb8b, Zfhx4, Zfp384, Zfp618, Zfp746, Zfp777, Zfp879, Znrf2, Zscan10, Zswim7, Zyx

Gene list: Jnk Breast Accelerates Formation GSE92560 1
Study: GSE92560
